Organism: Mus musculus
Source: Enrichr library TF Perturbations Followed by Expression
Set type: genes differentially expressed after knockdown, knockout, mutation or overexpression of the named gene
Resource: http://www.ncbi.nlm.nih.gov/geo/

Up-regulated or higher (315):
Selenow, Rhobtb1, Ednra, Cd34, Slc16a12, Gnl3, Nexn, Nap1l4, Synpo2l, Alcam, Ndufb11, Abracl, Ndufb10, Ivns1abp, Tmed9, Atp13a3, Ndufa12, Ywhaz, Parm1, Tagln, Ano1, Gapdh, Tuba1b, Asah1, Fhl2,
Vbp1, Myl7, Ndufs3, Uqcrc2, Mdh1, Paf1, Cfl2, Csrp2, Ddah1, Ankrd1, Higd1a, Pdk4, Get1, Rpl37a, Atp6v0e, Upf1, Col2a1, Mrpl11, Rpl38, Pawr, Psmb3, Chchd10, Efhd2, Nr2f6, Prickle3,
Prr13, Vdac2, Hk2, Carm1, Epas1, Vps26a, Mylk3, Ndufb6, Atp5pd, Strap, Scamp2, Ppil4, Ldha, Pdgfa, Ccn2, Rasl11b, Coxfa4, Pgam2, Sem1, Morc4, Atp5mk, Cox6c, Sphkap, Ehd4, Acat2,
Sipa1l2, Cox5b, Tomm22, Sox7, Ndufa8, Dmac1, Uqcrh, Myh6, Actn2, Rbm20, Sorl1, Samd4, Slc2a3, Pacsin2, Uqcrfs1, Cpe, Rpl36, Slirp, Fstl1, Hey1, Bex3, Aldoa, Pth1r, Smpx, Foxn3,
Ndufa2, Nfyc, Maz, Tnni3, Aif1l, Cinp, Cks2, Ndufc2, Hopx, Lyrm4, Emc3, Cav1, Tstd2, Rps29, Vcam1, Ccnl1, Selenop, Nop56, Uqcc5, Fxyd1, Gltp, Arhgef2, Ndufa5, Bex1, Myl1,
Fam169a, Cox5a, Rpl35a, Flnb, Cox6a1, Ak7, Tmod1, Dkk3, Ndufc1, Apold1, Thbs4, Oxsr1, Casq1, Ryr2, Egln1, Otud1, Mif, Cdh2, Zcchc3, Msh6, Eno3, Myl3, Sec61g, Hax1, Rassf5,
Atp5mf, Pgrmc2, Acta1, Crip1, Entrep1, Rpl36al, Ero1a, Myadm, Anxa3, Pdcd5, Podxl, Wt1, Rsrp1, Gpat3, Rps15, Atp5f1e, Ssr3, Mfhas1, Pmp22, Sucla2, Hcfc1r1, Osbp, Tbx5, Brk1, Igf2bp2,
Bcap31, Atp5mc1, Rbm45, Crip2, Apobec2, Myl2, Col4a1, Krt18, Tnnc1, Trim71, S100a11, Map3k5, Nploc4, Slc25a46, Ciao2b, Ier3, Snrpd2, Alpk3, Pip4p2, Pgk1, Tpi1, Ppat, Tdg, Ndufv3, Cox7a2,
Rpl32, Thbd, Krtcap2, Pigq, Senp3, Tnnt2, Spsb4, Timm21, Pgm5, Myl9, Atp6v0c, Pgd, Dhcr7, Ndufa9, Gpc4, Emilin2, Sfxn3, Gstp1, Sdhd, Tnni1, Prickle1, Pdpn, Cd44, Rnf126, Mtrr,
Sdc4, Xist, Rps13, Mitf, Gpx8, Grsf1, Cryab, Nop10, Itga1, Slc35f5, Etfb, Bud31, Hacd1, Rps10, Mrpl42, Cnn2, Pdxp, Ndufa13, Ift43, Sgk1, Psmb7, Slc25a20, Ndufv2, Lratd2, Mark2,
Nudt3, Slc16a3, Gata2, Ndufs6, Rpl14, Lrp4, Psmb6, Myl6, Elob, Kdelr1, Cycs, Myh7, Atp5pf, Pkm, Acot13, Mrps6, Cox4i1, Map2k1, Tfrc, Tceal8, Atp5po, Trit1, Ndufb5, Necap1, Atp5f1d,
Msrb3, Cst3, Ttn, Prdx1, Fos, Bcl6b, Ccdc107, Prdx4, Pln, Phlpp1, Pfdn1, Mybpc3, Ehbp1, Tbx18, Rps26, Romo1, Med10, Zscan26, Ptges3, Pakap, Uqcc2, Hars1, Zmpste24, Ypel2, Mrps33,
Rpl26, Ubc, Psmd6, Slco3a1, Prkg1, Cox6b1, Csrp3, Rsl24d1, Vnn1, Nip7, Col4a2, Rpl13, Slc16a1, Dusp1, Dusp5

Down-regulated or lower (215):
Abce1, Abcg2, Ackr3, Actb, Actg1, Adam19, Adgrg6, ADSS, AHSA2P, Ahsp, Ankrd50, Anp32b, Anp32e, Asb4, Atp5mc3, Bmper, Calm2, Capza2, Cbfb, Cep120, Cept1, Chsy1, Ckap4, Cks1b, Clint1,
Cnbp, Cntd1, Col3a1, Ctbp1, Ctnnb1, Ctps1, Cul4a, Cxcr4, Dcaf10, Ddx21, Ddx3x, Ddx42, Ddx6, Dennd2b, Derl2, Dhx9, Dync1i2, Ednrb, Eef1a1, Eef1b2, Ei24, Eif3e, Enc1, Erbb3, Ezh2,
F2r, Fabp5, Fam13b, Fat1, Fau, Fbn2, Fkbp1a, Fn1, Foxc2, Frmd4a, Fth1, Furin, Gal, Gask1b, Gcnt1, Gli3, Golga7, Gpc1, Gsta4, H19, H3f3b, Hapln1, Has2, Hmgb1, Hmgn1,
Hnrnpa0, Hnrnpa2b1, Hnrnpa3, Hnrnph1, Hnrnpk, Hnrnpm, Hnrnpul1, Hp1bp3, Hspd1, Idh1, Ifrd1, Igf1, Igfbp5, Igsf3, Ireb2, Isg20l2, Kbtbd2, Kdelr2, Klhl9, Kpna2, Ldlrad3, Lef1, Lgals1, Lhfpl6, Lrrc8a,
Ltbp1, Marcks, Mecom, Mest, Mex3b, Mex3c, Midn, Morf4l2, Mpzl1, Mrfap1, Msn, Mtpn, Myo1h, Ncam1, Ncbp1, Nckap1, Nedd4, Nme2, Nnt, Nono, Notch2, NR1I4, Nrep, P4hb, Paip2,
Papss2, Pdcd4, Pdcl, Pdgfra, Pgam1, Phldb2, Postn, Ppia, Ppp1cb, Ppp6c, Prelid3b, Pros1, Prps1, Prss35, Psmc3, Ptma, Rab1a, Rab6a, Rack1, Rai14, Rap1b, Rbbp4, Rbbp7, Rbm15, Rbm3,
Rbms1, Rcn1, Rdx, Rhob, Rhoj, Rhou, Rnf111, Rnf141, Rnf44, Robo1, Rpl10, Rpl23, Rpl3, Rpl34, Rpl4, Rpl7a, Rplp1, Rps23, Rps27, Rps3, Sar1a, Sdf2, Sec23a, Septin2, Serpinh1,
Set, Skil, Slbp, Slc25a24, Slc35e3, Slc71a2, Smarcc2, Smchd1, Smg7, Snx12, Snx18, Sod1, Sox9, Stx12, Sulf1, Sumo1, Sumo2, Tcf12, Tek, Tent4b, Tgfb2, Thbs1, Tmem68, Tmem86a, Tmsb4x,
Tmtc4, Tmx1, Tnpo1, Trim32, Tvp23b, Twist1, Ugdh, Vasp, Vcan, Vdac1, Vim, Wtap, Ywhae, Zbtb39, Zranb2

Gene set: GATA4 INACTIVATION MOUSE GSE5298 CREEDSID GENE 546
Study: GSE5298
